Organism: Homo sapiens
Source: Enrichr library LINCS L1000 Chem Pert Consensus Sigs
Set type: genes differentially expressed after treatment with a drug or compound
Resource: https://maayanlab.cloud/sigcom-lincs/#/Download

Up-regulated or higher (247):
PMP2, SNRPG, NOP56, CDH2, CST1, HMGCS1, GINS1, DCTPP1, SETD6, PGAM1, PEG3, PHLDA1, FSD1, GINS2, PBK, SNX7, LCN2, RRS1, CBFB, STMN2, SNRPB, FAR2, UBE2S, TLR4, LPIN1,
KIF5C, NLGN4X, S100A11, KLK11, OXTR, FEN1, ANGPT1, KRT7, CTPS1, RET, KPNA2, CYBA, CLDN10, GNG4, SORL1, POLE2, PTGDS, ADI1, SIX1, PPIF, WASHC4, MAT2A, TUBB3, HNRNPA2B1, AOPEP,
RPP40, TMEM70, HMGB3, MSMO1, HEY1, EPHA3, RXYLT1, QPRT, NHP2, IFRD2, ZNF586, KLHDC8A, ISOC2, TRIM29, KRT13, PNMA2, UCK2, RAN, CDCA4, CXCL14, RIMS2, NPM1, TRIP13, NR2F1, SLC2A10,
KIF1A, SCG3, SYT1, POLR2L, CCT5, MAP7, METRN, COLEC11, TOPBP1, FGFBP1, HOPX, SPRY2, GEMIN6, CKS2, NDUFA3, FANCL, DPYSL3, RGS4, DKK1, ASPM, HSPA8, CRABP1, SATB2, PDGFRA, DHFR,
DHRS2, CCNB1, RANBP6, SPRR3, PRPF4, DOLK, AHR, ASCL1, DPH2, ANOS1, NR2F6, EIF4A1, DPYD, ABAT, ID4, MPPED2, ZIC1, RPRD1A, RPL26L1, C1QBP, TYMS, UBE2C, TUBB4B, TFF1, CLTB,
TMEM176A, TRIM36, PIMREG, FAIM2, CDKN3, ISL1, MARCKS, SLC35G2, GPM6B, CHGB, PCNA, GALNT6, FBXO11, TUBB2B, RAP1GDS1, PLK1, TOR1A, SNRPE, CEACAM5, GOLT1B, BRCA1, FERMT1, FABP5, MTHFD1, PCP4,
ROBO1, FXYD6, AASDHPPT, LYPD3, PROX1, TOX, S100A2, G3BP1, C7, TAGLN3, PCSK1, ICA1, COX5A, LEPR, DSP, SDC2, TIMM17A, ELOVL6, FBLN5, PTN, NME1, ATF5, RGS17, DSCC1, ASS1,
ABHD2, PRRX1, PTPRN2, MGAT2, PAK1IP1, PCDH9, TARP, RMI1, DUT, MAB21L1, HNRNPAB, ANXA10, SNRPD1, PAH, NSG1, GATM, IFI27, LAMP5, BMP7, SKP2, UNG, NEBL, MUC5AC, NOP16, BAALC,
AOC1, ADGRL2, CDC20, SGCE, GAP43, RFK, P2RX5, TMEM176B, CEMIP, MARCKSL1, GNAS, RFTN1, CXCL12, TIMM9, ZNF329, ATP8B1, NPTX2, SRM, INSM1, ANK2, DDX39A, RBP4, TEX10, L1CAM, SEH1L,
DPYSL2, ACAT2, S100P, KIF14, MRPL15, TCN1, PFKP, CCNF, TRAPPC3, EFHD2, CHRNA3, SLIRP, AURKB, PPA1, RBP1, SRPRB, GTF3A, LRRN3, MSRA, TFPI, TCIM, CD58

Down-regulated or lower (246):
MYO1D, ACO2, RCAN2, GDF15, EGR1, HBZ, NPC1, CXADR, KDM7A, SYNGR2, SERPINI1, TAL1, SHC1, PTP4A1, GADD45A, GFPT1, UPF3B, SELENOP, ASNS, PRAME, TPSB2, FTH1, TMEM135, TNFSF10, TRIM13,
DDIT4, PPP1R15A, HSPA4, APLP2, UBXN7, TXNIP, CD44, ARNT2, CNN3, MXI1, LGALS2, SCPEP1, PLAU, FKBP4, AHCYL1, ITM2A, CXCL2, FUCA1, TSC22D1, PIK3CA, CBX7, EREG, NPC2, HERPUD1, GTPBP1,
RPS6KA5, FGFR3, ALDH1A1, NT5E, NFE2L2, ATF4, ATF3, RRAD, GPNMB, TSC22D3, FOLR1, CXCL1, MOCOS, KCNJ2, COL5A1, TMEM45A, GCLC, GADD45B, OGFOD3, IL6R, ASPN, PMM1, LBH, CD55, STAP1,
P2RX4, JOSD1, F13A1, CDKN1A, HSPA6, SNX10, FGG, PTPRF, CKB, SERPINB9, ABCC4, PIR, ITGA3, RORA, PROCR, ZC3H12A, RBKS, FN1, CPM, APP, C4BPA, KLK5, MICB, HBB, GOLGB1,
SAT1, PFKM, ADAMTS1, IFNG, TNIK, CTH, FOSL2, MMP13, APOBEC3B, GPATCH8, HIC2, GZMA, MYH9, SLAMF7, EHD4, ADM, GJA1, COL4A5, HLA-B, NDRG1, MEF2C, BSG, PPFIA1, POSTN, CHAC1,
DEPP1, VEGFA, KDM6A, WDR91, CPA3, JCHAIN, SOD2, MYO6, HLA-E, CASC3, CAPN2, PFN2, ACSM3, CCL20, CCNL2, CLIC4, RGCC, MKRN1, HUWE1, DRC9, TPSAB1, SLC3A1, MMP1, ODC1, ALOX5,
MMP11, PTP4A3, TMBIM1, SLC39A4, AKR1C3, BTG2, ECI2, PXN, PSAT1, SPINK1, OGA, HMOX1, GATA2, E2F2, SLC6A8, TNFAIP8, CFD, SHTN1, NUPR1, TTC3, FNDC3B, COL18A1, REG1A, GRB14, TAX1BP1,
PLA1A, FABP4, MITF, CREB3L2, RPS4Y1, IGSF3, CXCL3, ITPR3, WSB1, STXBP2, FADS3, GSAP, CA2, DNAJB2, AKAP9, CLDN1, ST13, EFNA1, GLG1, XPNPEP1, SNX13, DLG1, JAG1, FAM117A, PAK1,
SELENBP1, NXN, TRIB3, CITED2, BTG3, PAPSS1, BLVRB, MAN2A1, FBLN1, GNA11, ITGB1, SPAG9, PPL, TFPI2, XCL1, CCL8, CXCL8, RAI14, SUN1, SCGB1D2, SH3BGRL, LIMK2, SFTPD, JUNB, DVL3,
PPOX, SPP1, NELL2, BTG1, PRSS21, SRC, ENO2, PLAAT3, CHMP4A, FOXO1, SLC7A11, RNASE1, TMPRSS2, SLC3A2, PFKL, LTBP3, GGA1, LUM, PSMD2, CLCN3, MAOA

Gene set: Rilmenidine
